Organism: Homo sapiens
Source: Harmonizome dataset CMAP Signatures of Differentially Expressed Genes for Small Molecules
Set type: small molecule perturbation
Association: gene-small molecule associations by differential expression of gene following small molecule perturbation
Measurement: gene expression by microarray

Increased expression (97):
- ENTPD1 (ectonucleoside triphosphate diphosphohydrolase 1)
- PAPPA2 (pappalysin 2)
- CAPN9 (calpain 9)
- OR1D2 (olfactory receptor family 1 subfamily D member 2)
- ABL2 (ABL proto-oncogene 2, non-receptor tyrosine kinase)
- KANSL3 (KAT8 regulatory NSL complex subunit 3)
- SLC22A1 (solute carrier family 22 member 1)
- SULT1E1 (sulfotransferase family 1E member 1)
- GAP43 (growth associated protein 43)
- CTNND2 (catenin delta 2)
- KANSL1L (KAT8 regulatory NSL complex subunit 1 like)
- PIK3R5 (phosphoinositide-3-kinase regulatory subunit 5)
- MCF2L (MCF.2 cell line derived transforming sequence like)
- IL15 (interleukin 15)
- CAMK4 (calcium/calmodulin dependent protein kinase IV)
- RHBDL1 (rhomboid like 1)
- PHLDB1 (pleckstrin homology like domain family B member 1)
- TXK (TXK tyrosine kinase)
- PPP4R4 (protein phosphatase 4 regulatory subunit 4)
- GPSM3 (G protein signaling modulator 3)
- ZNF222 (zinc finger protein 222)
- ICAM1 (intercellular adhesion molecule 1)
- GNG4 (G protein subunit gamma 4)
- CCL27 (C-C motif chemokine ligand 27)
- F5 (coagulation factor V)
- TPPP (tubulin polymerization promoting protein)
- MYOZ3 (myozenin 3)
- CACNG4 (calcium voltage-gated channel auxiliary subunit gamma 4)
- HEXA (hexosaminidase subunit alpha)
- FH (fumarate hydratase)
- UPK1B (uroplakin 1B)
- SPTB (spectrin beta, erythrocytic)
- TUBA3C (tubulin alpha 3c)
- CYP2A6 (cytochrome P450 family 2 subfamily A member 6)
- PDE4DIP (phosphodiesterase 4D interacting protein)
- IQCK (IQ motif containing K)
- KCNH6 (potassium voltage-gated channel subfamily H member 6)
- IL12RB1 (interleukin 12 receptor subunit beta 1)
- UPK2 (uroplakin 2)
- IRF8 (interferon regulatory factor 8)
- FAM182A (family with sequence similarity 182 member A)
- CFP (complement factor properdin)
- FRMD8 (FERM domain containing 8)
- PPARD (peroxisome proliferator activated receptor delta)
- C5AR1 (complement C5a receptor 1)
- SLC22A14 (solute carrier family 22 member 14)
- LINC00652 (long independently transcribed non-coding RNA 652)
- HLA-DRB1 (major histocompatibility complex, class II, DR beta 1)
- IRF5 (interferon regulatory factor 5)
- TBC1D30 (TBC1 domain family member 30)
- CDON (cell adhesion associated, oncogene regulated)
- GLP1R (glucagon like peptide 1 receptor)
- CEACAM7 (CEA cell adhesion molecule 7)
- FAM234B (family with sequence similarity 234 member B)
- DKK3 (dickkopf Wnt signaling pathway inhibitor 3)
- SPOCK3 (SPARC (osteonectin), cwcv and kazal like domains proteoglycan 3)
- NEURL1 (neuralized E3 ubiquitin protein ligase 1)
- AHSG (alpha 2-HS glycoprotein)
- ERAP1 (endoplasmic reticulum aminopeptidase 1)
- PTPRU (protein tyrosine phosphatase receptor type U)
- LOC79999
- NMUR1 (neuromedin U receptor 1)
- HEMK1 (HemK methyltransferase 1, mitochondrial release factors N(5)-glutamine)
- COL10A1 (collagen type X alpha 1 chain)
- VAMP1 (vesicle associated membrane protein 1)
- CDKN1C (cyclin dependent kinase inhibitor 1C)
- FGF3 (fibroblast growth factor 3)
- IGLL1 (immunoglobulin lambda like polypeptide 1)
- CENPO (centromere protein O)
- PVT1 (Pvt1 oncogene)
- HHAT (hedgehog acyltransferase)
- FGF5 (fibroblast growth factor 5)
- ANGPTL7 (angiopoietin like 7)
- NEBL (nebulette)
- SERHL2 (serine hydrolase like 2)
- LINC00260 (long independently transcribed non-coding RNA 260)
- NDNF (neuron derived neurotrophic factor)
- CNNM4 (cyclin and CBS domain divalent metal cation transport mediator 4)
- ID2B (inhibitor of DNA binding 2B (pseudogene))
- ZNF234 (zinc finger protein 234)
- BTN3A2 (butyrophilin subfamily 3 member A2)
- TLX3 (T cell leukemia homeobox 3)
- SPAG8 (sperm associated antigen 8)
- CIB2 (calcium and integrin binding family member 2)
- SIX3 (SIX homeobox 3)
- HAL (histidine ammonia-lyase)
- DOK5 (docking protein 5)
- KCNIP2 (potassium voltage-gated channel interacting protein 2)
- AGFG1 (ArfGAP with FG repeats 1)
- THSD4 (thrombospondin type 1 domain containing 4)
- POU2F2 (POU class 2 homeobox 2)
- ACTA1 (actin alpha 1, skeletal muscle)
- RBBP9 (RB binding protein 9, serine hydrolase)
- HDAC11 (histone deacetylase 11)
- TECTA (tectorin alpha)
- PRKCA (protein kinase C alpha)
- ADTRP (androgen dependent TFPI regulating protein)

Decreased expression (98):
ACADSB, ACBD4, AEN, ANKRD36, ANXA2P3, APBB3, ARHGAP45, ATF7IP2, BTF3P12, C9orf40, CCNJL, CDH3, CDH7, CHAC1, CIDEC, CLDN7, CLEC2B, CPLANE1, CREB5, DDN, DRC4, EEF2KMT, EHF, EMSY, EN1,
EPN3, ERMAP, FAABTP, FAT4, FKBP10, FMO4, GLS2, H2AJ, HOXA7, IFT81, JHY, KCNMB4, KDM5C, KDM7A, KLF3, KRT6A, LIME1, LINC00597, LMNB1, LMTK1, LOC390998, LOC729164, MBTD1, MBTPS2, MEIS1,
MRNIP, MTA2, MX1, NCS1, NDRG4, NEAT1, NME5, NOD1, NPM3, NRTN, OSR2, PCOTH, PDE12, PHC1, PKD1L1-AS1, PLAC8, PMCH, POLM, PPT2, PRSS16, PRSS53, RGCC, RNF122, SCAMP5, SEC14L2,
SELENOP, SH2D2A, SLC20A2, SLC4A8, SMPDL3B, SMR3A, SMUG1, SPEG, SPRYD7, SYNC, SYNPO, TAB1, TENM1, TM6SF1, TNFRSF8, TRABD, TRPM4, TSC22D4, TUBB2B, XYLT2, ZNF37BP, ZNF623, ZNF84

Gene list: tinidazole-4548
